Organism: Homo sapiens
Source: Harmonizome dataset LINCS L1000 CMAP Signatures of Differentially Expressed Genes for Small Molecules
Set type: small molecule perturbation
Association: gene-small molecule associations by differential expression of gene following small molecule perturbation
Measurement: gene expression by L1000 assay

Increased expression (75):
- SLC11A2 (solute carrier family 11 member 2)
- CCL20 (C-C motif chemokine ligand 20)
- CRYBG1 (crystallin beta-gamma domain containing 1)
- VAMP8 (vesicle associated membrane protein 8)
- CD9 (CD9 molecule)
- KRT7 (keratin 7)
- H1-2 (H1.2 linker histone, cluster member)
- SERPINB9 (serpin family B member 9)
- GLRX (glutaredoxin)
- CLDN3 (claudin 3)
- ARHGAP29 (Rho GTPase activating protein 29)
- FTH1 (ferritin heavy chain 1)
- MAP7 (microtubule associated protein 7)
- ADIRF (adipogenesis regulatory factor)
- AZGP1 (alpha-2-glycoprotein 1, zinc-binding)
- YBX3 (Y-box binding protein 3)
- P3H2 (prolyl 3-hydroxylase 2)
- VTCN1 (V-set domain containing T cell activation inhibitor 1)
- RAI14 (retinoic acid induced 14)
- SORBS2 (sorbin and SH3 domain containing 2)
- DCN (decorin)
- KRT15 (keratin 15)
- MTSS1 (MTSS I-BAR domain containing 1)
- TSC22D1 (TSC22 domain family member 1)
- SLC1A1 (solute carrier family 1 member 1)
- NEFH (neurofilament heavy chain)
- SCGB2A1 (secretoglobin family 2A member 1)
- PON3 (paraoxonase 3)
- TPD52L1 (TPD52 like 1)
- PDE4B (phosphodiesterase 4B)
- SCGB1D2 (secretoglobin family 1D member 2)
- SPINT2 (serine peptidase inhibitor, Kunitz type 2)
- CHI3L1 (chitinase 3 like 1)
- QPCT (glutaminyl-peptide cyclotransferase)
- ALDH1A1 (aldehyde dehydrogenase 1 family member A1)
- PPP1R3C (protein phosphatase 1 regulatory subunit 3C)
- NT5E (5'-nucleotidase ecto)
- LXN (latexin)
- HERPUD1 (homocysteine inducible ER protein with ubiquitin like domain 1)
- KCNH2 (potassium voltage-gated channel subfamily H member 2)
- CYP1B1 (cytochrome P450 family 1 subfamily B member 1)
- LDOC1 (LDOC1 regulator of NFKB signaling)
- PRAME (PRAME nuclear receptor transcriptional regulator)
- CRABP2 (cellular retinoic acid binding protein 2)
- PLAAT4 (phospholipase A and acyltransferase 4)
- CLDN4 (claudin 4)
- CTSZ (cathepsin Z)
- CLEC10A (C-type lectin domain containing 10A)
- CPM (carboxypeptidase M)
- LGALS8 (galectin 8)
- MAP3K5 (mitogen-activated protein kinase kinase kinase 5)
- TBC1D9 (TBC1 domain family member 9)
- ANXA4 (annexin A4)
- MLPH (melanophilin)
- SCUBE2 (signal peptide, CUB domain and EGF like domain containing 2)
- 1060P11.3
- CFB (complement factor B)
- HBE1 (hemoglobin subunit epsilon 1)
- XIST (X inactive specific transcript)
- SERPINE2 (serpin family E member 2)
- LGALS2 (galectin 2)
- FOLR1 (folate receptor alpha)
- KRT23 (keratin 23)
- RTN1 (reticulon 1)
- GALC (galactosylceramidase)
- KRT8 (keratin 8)
- CAPG (capping actin protein, gelsolin like)
- GJA1 (gap junction protein alpha 1)
- LOC100505650
- ZNF586 (zinc finger protein 586)
- CHMP4A (charged multivesicular body protein 4A)
- JCHAIN (joining chain of multimeric IgA and IgM)
- DTX4 (deltex E3 ubiquitin ligase 4)
- KRT18 (keratin 18)
- TRIB3 (tribbles pseudokinase 3)

Decreased expression (23):
- ACACB (acetyl-CoA carboxylase beta)
- ALDOA (aldolase, fructose-bisphosphate A)
- ASPN (asporin)
- ATF5 (activating transcription factor 5)
- CALM1 (calmodulin 1)
- CBR3 (carbonyl reductase 3)
- CDKN1B (cyclin dependent kinase inhibitor 1B)
- CETN3 (centrin 3)
- CTSC (cathepsin C)
- CTTN (cortactin)
- FABP5 (fatty acid binding protein 5)
- GOLGA8A (golgin A8 family member A)
- GPM6B (glycoprotein M6B)
- IGF1R (insulin like growth factor 1 receptor)
- OLFML2B (olfactomedin like 2B)
- PAICS (phosphoribosylaminoimidazole carboxylase and phosphoribosylaminoimidazolesuccinocarboxamide synthase)
- PIH1D1 (PIH1 domain containing 1)
- PLTP (phospholipid transfer protein)
- PRDX4 (peroxiredoxin 4)
- QKI (QKI, KH domain containing RNA binding)
- SLC35F2 (solute carrier family 35 member F2)
- SRPX (sushi repeat containing protein X-linked)
- TIMM13 (translocase of inner mitochondrial membrane 13)

Set: BRD-K68007270_-666_A375_6.0_h_10.0_um
